Organism: Homo sapiens
Source: Harmonizome dataset Carcinogenome Chemical Perturbation Carcinogenicity Signatures
Set type: small molecule perturbation
Association: gene-small molecule perturbation associations by differential expression of gene following small molecule perturbation
Measurement: gene expression by L1000 assay

Increased expression (17):
LCN2 NOSIP PRR15L CCDC92 PPARG KLHL9 UBQLN2 P4HTM SSBP2 NOL3 SNX7 EPHA3 MAP7 PRKCH CHN1 RPP38 BACE2

Decreased expression (15):
OXA1L, MAPK13, TLCD3A, DERA, LYPLA1, ZNF586, TSPAN4, TARBP1, TLR4, UGDH, SLC35F2, PLK1, ELAC2, SNX11, GNAS

Gene set: CRCGN013_HEPG2_24H:G06
choline chloride 1.26 um perturbation at 24 h in HEPG2 (Carcinogenome)
